CPC019 MCF7 24H-BRD-K37043259-10.0
Homo sapiens, Enrichr library LINCS L1000 Chem Pert

Set type: genes differentially expressed after treatment with a drug or compound
Resource: https://clue.io/

Up-regulated or higher (104):
- ENSA (endosulfine alpha)
- ARHGAP11A (Rho GTPase activating protein 11A)
- PKP3 (plakophilin 3)
- CLN8 (CLN8 transmembrane ER and ERGIC protein)
- SLCO5A1 (solute carrier organic anion transporter family member 5A1)
- DBP (D-box binding PAR bZIP transcription factor)
- ALOX5AP (arachidonate 5-lipoxygenase activating protein)
- ATP6V0E1 (ATPase H+ transporting V0 subunit e1)
- ADCYAP1 (adenylate cyclase activating polypeptide 1)
- BNIP3 (BCL2 interacting protein 3)
- IL16 (interleukin 16)
- PRR14 (proline rich 14)
- CCDC144A (coiled-coil domain containing 144A)
- FGFR4 (fibroblast growth factor receptor 4)
- GTF2IRD1 (GTF2I repeat domain containing 1)
- TDRD3 (tudor domain containing 3)
- ITGA2 (integrin subunit alpha 2)
- CRISP1 (cysteine rich secretory protein 1)
- TRIM2 (tripartite motif containing 2)
- ADARB1 (adenosine deaminase RNA specific B1)
- GTPBP8 (GTP binding protein 8)
- ECH1 (enoyl-CoA hydratase 1)
- CD3E (CD3 epsilon subunit of T-cell receptor complex)
- CARD10 (caspase recruitment domain family member 10)
- DSG2 (desmoglein 2)
- HLA-F-AS1 (HLA-F antisense RNA 1)
- CPNE6 (copine 6)
- DPM2 (dolichyl-phosphate mannosyltransferase subunit 2, regulatory)
- CAPRIN1 (cell cycle associated protein 1)
- CSF2RA (colony stimulating factor 2 receptor subunit alpha)
- PACRG (parkin coregulated)
- LDB1 (LIM domain binding 1)
- DKK3 (dickkopf Wnt signaling pathway inhibitor 3)
- GHR (growth hormone receptor)
- PMM2 (phosphomannomutase 2)
- AP1S1 (adaptor related protein complex 1 subunit sigma 1)
- CLEC16A (C-type lectin domain containing 16A)
- BMP3 (bone morphogenetic protein 3)
- CASKIN2 (CASK interacting protein 2)
- NR4A3 (nuclear receptor subfamily 4 group A member 3)
- LSM14A (LSM14A mRNA processing body assembly factor)
- ALPK3 (alpha kinase 3)
- APOE (apolipoprotein E)
- ARHGAP6 (Rho GTPase activating protein 6)
- TM4SF1 (transmembrane 4 L six family member 1)
- CACNG4 (calcium voltage-gated channel auxiliary subunit gamma 4)
- ABCF2 (ATP binding cassette subfamily F member 2)
- AK2 (adenylate kinase 2)
- SFN (stratifin)
- AVL9 (AVL9 cell migration associated)
- LOX (lysyl oxidase)
- AKT3 (AKT serine/threonine kinase 3)
- ARHGEF10 (Rho guanine nucleotide exchange factor 10)
- CDKL3 (cyclin dependent kinase like 3)
- DTX2 (deltex E3 ubiquitin ligase 2)
- CLU (clusterin)
- KAT8 (lysine acetyltransferase 8)
- PRDM5 (PR/SET domain 5)
- GFAP (glial fibrillary acidic protein)
- TBC1D9B (TBC1 domain family member 9B)
- PLS1 (plastin 1)
- ESR1 (estrogen receptor 1)
- CDC14A (cell division cycle 14A)
- AMOT (angiomotin)
- RBM6 (RNA binding motif protein 6)
- PPP2R5B (protein phosphatase 2 regulatory subunit B'beta)
- CCNA2 (cyclin A2)
- BTF3P11 (basic transcription factor 3 pseudogene 11)
- ATAD2 (ATPase family AAA domain containing 2)
- DYRK1B (dual specificity tyrosine phosphorylation regulated kinase 1B)
- CNDP2 (carnosine dipeptidase 2)
- STX1A (syntaxin 1A)
- APEH (acylaminoacyl-peptide hydrolase)
- PECR (peroxisomal trans-2-enoyl-CoA reductase)
- SLC30A3 (solute carrier family 30 member 3)
- ELOB (elongin B)
- ASPH (aspartate beta-hydroxylase)
- SFI1 (SFI1 centrin binding protein)
- NRF1 (nuclear respiratory factor 1)
- ATXN2L (ataxin 2 like)
- MARS1 (methionyl-tRNA synthetase 1)
- KCNA3 (potassium voltage-gated channel subfamily A member 3)
- CEP68 (centrosomal protein 68)
- RELB (RELB proto-oncogene, NF-kB subunit)
- CFH (complement factor H)
- CDC20 (cell division cycle 20)
- BBX (BBX high mobility group box domain containing)
- BRD3OS (BRD3 opposite strand)
- CHN2 (chimerin 2)
- IDUA (alpha-L-iduronidase)
- HIC2 (HIC ZBTB transcriptional repressor 2)
- IMPG1 (interphotoreceptor matrix proteoglycan 1)
- PTK2B (protein tyrosine kinase 2 beta)
- PTGES (prostaglandin E synthase)
- TCP11L1 (t-complex 11 like 1)
- DPT (dermatopontin)
- AKR1C3 (aldo-keto reductase family 1 member C3)
- GAPDH (glyceraldehyde-3-phosphate dehydrogenase)
- IL22RA1 (interleukin 22 receptor subunit alpha 1)
- ITGAV (integrin subunit alpha V)
- ADH5 (alcohol dehydrogenase 5 (class III), chi polypeptide)
- DNAH3 (dynein axonemal heavy chain 3)
- ZNF132 (zinc finger protein 132)
- JAG2 (jagged canonical Notch ligand 2)

Down-regulated or lower (53):
- ADAM5 (ADAM metallopeptidase domain 5 (pseudogene))
- ADGRE3 (adhesion G protein-coupled receptor E3)
- ALAD (aminolevulinate dehydratase)
- ALOX12 (arachidonate 12-lipoxygenase, 12S type)
- AMD1 (adenosylmethionine decarboxylase 1)
- ANO10 (anoctamin 10)
- ANXA3 (annexin A3)
- ANXA5 (annexin A5)
- ASGR1 (asialoglycoprotein receptor 1)
- ATG2B (autophagy related 2B)
- ATP2B2 (ATPase plasma membrane Ca2+ transporting 2)
- ATRN (attractin)
- BTC (betacellulin)
- C8orf44 (chromosome 8 putative open reading frame 44)
- CAPZB (capping actin protein of muscle Z-line subunit beta)
- CASP3 (caspase 3)
- CDHR1 (cadherin related family member 1)
- CHI3L1 (chitinase 3 like 1)
- CNOT4 (CCR4-NOT transcription complex subunit 4)
- DAXX (death domain associated protein)
- DDOST (dolichyl-diphosphooligosaccharide--protein glycosyltransferase non-catalytic subunit)
- DDT (D-dopachrome tautomerase)
- DDX19A (DEAD-box helicase 19A)
- DEGS1 (delta 4-desaturase, sphingolipid 1)
- DLK1 (delta like non-canonical Notch ligand 1)
- DUSP4 (dual specificity phosphatase 4)
- EED (embryonic ectoderm development)
- EIF4EBP1 (eukaryotic translation initiation factor 4E binding protein 1)
- ERLIN1 (ER lipid raft associated 1)
- F2R (coagulation factor II thrombin receptor)
- FGFR2 (fibroblast growth factor receptor 2)
- FTCD (formimidoyltransferase cyclodeaminase)
- GFI1B (growth factor independent 1B transcriptional repressor)
- GMIP (GEM interacting protein)
- GOSR2 (golgi SNAP receptor complex member 2)
- GUCY1A2 (guanylate cyclase 1 soluble subunit alpha 2)
- IFNA2 (interferon alpha 2)
- IKBKE (inhibitor of nuclear factor kappa B kinase subunit epsilon)
- IL1B (interleukin 1 beta)
- MRPL19 (mitochondrial ribosomal protein L19)
- NIPSNAP2 (nipsnap homolog 2)
- RALA (RAS like proto-oncogene A)
- RFX5 (regulatory factor X5)
- RPS6 (ribosomal protein S6)
- SMYD3 (SET and MYND domain containing 3)
- STAT5B (signal transducer and activator of transcription 5B)
- TENT5A (terminal nucleotidyltransferase 5A)
- TFDP1 (transcription factor Dp-1)
- TGFBR2 (transforming growth factor beta receptor 2)
- THNSL1 (threonine synthase like 1)
- TRAM2 (translocation associated membrane protein 2)
- TUBB6 (tubulin beta 6 class V)
- UBE3C (ubiquitin protein ligase E3C)
